Gene list: CPC006 HA1E 6H-pik-90-10.0
Species: Homo sapiens
Database: Enrichr library LINCS L1000 Chem Pert
Set type: genes differentially expressed after treatment with a drug or compound
Resource: https://clue.io/

Up-regulated or higher (37):
ADAM11, ADCY3, ADRA1A, CAPN1, CAPN10, CCNA2, CCT6A, CD4, CD6, CGREF1, CLEC4A, COPZ2, COQ8A, CSNK1A1, CYP3A43, DENR, DST, EIF2B3, EPOR, FBRS, FDFT1, GCAT, HCCS, HIGD1B, HK1,
KRT84, MAPKBP1, NPAS1, NPHP4, OXA1L, PODNL1, PRP4K, RAC2, RHOV, TBC1D31, TSKU, ZNF329

Down-regulated or lower (21):
- ADH5 (alcohol dehydrogenase 5 (class III), chi polypeptide)
- ARFGAP1 (ARF GTPase activating protein 1)
- ARID5B (AT-rich interaction domain 5B)
- BCL7A (BAF chromatin remodeling complex subunit BCL7A)
- BNC2 (basonuclin zinc finger protein 2)
- BZW1 (basic leucine zipper and W2 domains 1)
- CBFA2T2 (CBFA2/RUNX1 partner transcriptional co-repressor 2)
- CD28 (CD28 molecule)
- CENPC (centromere protein C)
- CHMP6 (charged multivesicular body protein 6)
- CLDN7 (claudin 7)
- EML3 (EMAP like 3)
- GET1 (guided entry of tail-anchored proteins factor 1)
- GHRHR (growth hormone releasing hormone receptor)
- HEG1 (heart development protein with EGF like domains 1)
- HGF (hepatocyte growth factor)
- IGFBP1 (insulin like growth factor binding protein 1)
- ITGB4 (integrin subunit beta 4)
- KCTD12 (potassium channel tetramerization domain containing 12)
- LDAH (lipid droplet associated hydrolase)
- SESN1 (sestrin 1)
